Gene list: SCMH1
Organism: Homo sapiens
Source: Harmonizome dataset CM4AI KOLF21J CRISPRi Gene Perturbation Atlas
Set type: gene perturbation
Association: gene-gene perturbation associations by differential expression of gene A following perturbation of gene B
Measurement: gene expression by RNA-seq
sex comb on midleg homolog 1 (Drosophila).  (NCBI Entrez Gene Database, 22955)

Increased expression (252):
TSSK4, NDST4, PCDHB6, NCF1, SKOR1, OLIG1, GPR22, GFI1, C11orf87, BRINP3, PTGFR, UGT1A8, PDIA2, CABP4, SLC6A18, SELPLG, PDE6A, CSRP3, UCN, WDR87, ZSCAN5B, RAI2, KLRK1, CELF3, TRPV6,
GUCY2D, TAS2R10, TAS2R19, BMP5, OR6J1, CLCF1, ALDH8A1, FGF6, DHRS9, CTAG2, IRX1, OXT, LBX2, TREML1, TDRD6, GMFG, RGPD4, SMIM5, CELA1, APOBR, ACVRL1, OCSTAMP, SPINK13, GNRHR, PASD1,
DNAJC7, LOC124906892, AVPR1B, CEACAM8, RSPH4A, C1QTNF9B, LMNTD2, WDR64, PIRT, CFC1, UGT2B7, ZNF705D, GBP6, SQOR, H1-6, CIMIP2C, LY6S, SRARP, TMEM238L, MYMK, CPHXL, TEX46, GARIN1A, CCDC187, SMIM40,
FAM228A, ARL14EPL, HPR, TUBA3E, AMY1C, MTNR1B, PCDHA7, SLFN14, SECTM1, IL36G, ATP13A5, OR2A1, GOLGA6L4, AWAT1, BARHL1, PRDM7, MLANA, MROH5, LRRN4CL, DYNAP, TIMD4, CCR7, CDSN, CCR4, SPDYC,
TBX21, HPX, HSPBP1, FGR, TCF21, PRSS56, DHRS7C, ANKRD53, DMTN, OR13A1, ITGAD, DBX2, WDFY4, SIGLEC11, STMND1, ACKR2, AOC3, DDX4, GNG8, OR3A1, DES, CDHR5, DCLK2, CYSLTR1, KRT222,
CPA4, APOC2, PCDHGA4, HSD17B13, LCNL1, VWA2, PPP1R14C, MRPL10, C8orf89, EGR2, FNDC8, SIRPG, GPR45, SPATC1L, TEX36, SLC25A31, XCR1, GSTT2B, GPD1, RASA4, CITED1, ANGPTL3, LAMB3, MEPE, SRD5A2,
SLC36A2, MYOZ2, LOXL4, GOLGA8K, PDK4, LYZL4, GPR65, PRSS37, NAT16, PLCD4, CD8A, SH2D1A, ZNF534, GSTA1, SIGLEC16, DLX1, EBF4, RBM8A, METAP1D, LMLN, GMPPB, DHRS4, NSMCE4A, TPM2, LINC02798,
CSMD1, INTS14, UBALD1, LPIN3, BRAP, SMC2, APOE, TSNAXIP1, MIF, GID4, ACTB, HEXIM1, AMMECR1, CDK2AP1, SLC5A11, BAK1, OR14A16, ZC3H10, C12orf43, DCAF12L2, VCX3B, PYM1, ATP6AP2, C5orf34, RIDA,
HCCS, RAB1A, ZNF286A, HDHD5, FOSB, GJC2, WNK4, HJV, KLHL10, TOR4A, RTN4IP1, ARL6, MAPKAPK5, CDCA3, FUT9, G6PD, R3HDM4, IFT38, SRP9, SUGP1, PSMA7, STX3, LXN, TRIM56, SMS,
EXOC6B, PDIA3, FGD3, SLC39A9, SHC3, ABCC5, SH3BGRL, PLD1, YBX1, RBX1, MAD2L2, PPIA, SEMA6B, FAF2, RASSF4, CHCHD7, GNAI1, ARL8B, CKB, TUBA1B, MERTK, SDR42E2, HSP90AA1, PRAM1, EFHC1,
CCDC107, S100A11

Decreased expression (111):
DCTN5, PAPOLB, CSRP1, SYCP3, PCDHA9, PIK3R6, CD86, CATSPERT, ZBTB16, FNDC1, PCDHB14, ACADL, AMBP, SPAM1, SLC25A45, GPR52, LRRC55, OTUD6A, SFTPB, IL4I1, CAPN14, GSTT2, MS4A12, LY6H, TEX13C,
GABRR1, IMPG2, PAGE4, H4C14, KCND3, PKD2L1, STRIT1, SPMIP11, FAT2, SAMD7, ZNF324, POGLUT1, IQCC, HACD1, CADPS2, SCMH1, CDC27, RIOX1, TMEM200A, AASDHPPT, HYOU1, ZNF226, MON2, GDPD2, RPTOR,
ARL11, PHF5A, RALYL, YARS2, SASS6, POLDIP3, TOP2A, NCKAP5L, GABRB1, VILL, PMP22, PRSS50, ZNF155, MEOX2, SPATA16, ITGB1BP2, CCDC62, WASF1, EIF2B3, TPMT, KLF11, C5orf63, ARMH4, BRD10, TSPAN4,
RBM38, GSTO2, C11orf52, GLMN, NOTCH2NLA, PCNT, YIPF6, KIAA2013, RBM22, MARK3, ZFYVE26, UAP1, PPP3CC, PALS2, HDAC9, CYRIB, BAG2, MRFAP1L2, PMM2, STX6, ZNF892, IGF2R, MGAT5, LLPH, HPS4,
SMAD1, SARM1, SPICE1, VGF, ANKRD6, TRAPPC8, ALKBH3, PKDCC, ZNF540, SPIRE1, PLXNA4
